Gene set: AB-00-IL62_10uM
Species: Homo sapiens
Database: Harmonizome dataset NIBR DRUG-seq U2OS MoA Box Gene Expression Profiles
Description: Dose=10uM, Nky80, Adenylate Cyclase Type V Inhibitors targeting ADCY5 (Novartis, 2772368)
Link: https://pubchem.ncbi.nlm.nih.gov/compound/2772368
Set type: drug perturbation
Association: gene-drug perturbation associations by differential expression of gene following drug perturbation
Measurement: gene expression by RNA-seq

Increased expression (157):
MMP9, TIMP1, ATP6V0B, RPL18, KISS1, RPL18A, FKBP1A, VAPA, CDC20, LGALS3BP, HDAC5, VIM, TGM2, PFN1, LSM7, RPS28, PSMB5, HRNR, RPL28, UQCRQ, CLTB, RPS5, MYL6, ITGB5, HMGA1,
SELENOM, TMEM160, LINC02762, UBA52, SAA2, RHOG, TNIP1, ROMO1, THOC6, SCAND1, LGALS1, DCXR, IFITM2, FAU, FBL, PLAUR, CLEC11A, CD59, CIB1, ETNK2, RPS15, FBXW5, SCG5, MVP, SH3BGRL3,
ATP5MC1, ZNF593, PGP, NDUFA11, HGS, DDX41, EIF3K, COX8A, ITPA, TMEM205, CCNI, PSMD2, ZNF740, PLEC, GUK1, RPS21, PRAF2, KRT18, RPS9, IFITM3, TSPO, DESI2, IL4I1, TSPAN4, MT2A,
MAPK12, C8orf33, IL32, RPL35, LAMC2, RPL39, SNU13, RANGAP1, COX6B1, SERPINA1, ELOB, VPS28, SLC3A2, RNASEK, RHOC, NSMF, NNMT, AMDHD2, ALPL, RPLP2, CPLX1, PTP4A3, PSMB2, PPIB, NDUFS7,
DPM3, CFLAR, AUP1, UBC, C12orf57, MYDGF, CTSB, ATP5F1D, PQBP1, GALNT18, ADAMTSL5, ETV4, ARL2, SLC6A4, SEC61A1, REX1BD, MCM5, SHMT2, NR1D1, GADD45GIP1, RNF40, PHPT1, BAG6, ZNHIT1, RPS29,
NDUFS4, PPP1R14B, ID3, POLD2, RPLP1, GPAA1, MFSD2B, CCS, PTPRR, MRPL55, OAZ1, NDUFA13, SLC25A39, SPHK1, FES, SCARA3, AP2S1, NDUFS8, UQCRC1, SF3B5, SQSTM1, SPATC1L, DPM2, RFNG, POLR2I,
SHANK3, GNG11, TMBIM6, LTB, NUBP2, TPM2, GSTO1

Decreased expression (303):
TPM1, TMSB4X, JUN, TRIP13, GRB10, DUSP12, UBE2L6, EEF1A1, GLS2, S100A10, KRT75, GNAS, KANSL1, TPT1, PHLDA1, MARCKSL1, PSAT1, HSD11B1L, SNAPC1, MANBA, RAB11FIP4, HBEGF, WRNIP1, CRLF1, UBE2F,
YBX3, NSUN2, HNRNPD, NUMB, FSCN1, MCCC2, KRT17, CCDC85C, PFDN1, CAMSAP1, CDK14, RBM12, TIPRL, NEFL, SH3BP5, PFN2, TAGLN, MAB21L4, STK38, NKTR, RAB20, HNRNPA2B1, MED10, PPP2R5C, UBE2H,
MMP23B, FSTL1, RBM3, PRAME, LARP6, MLLT10, PIGM, CLU, SMPDL3B, PYURF, SSC4D, ZNF74, NCBP2, TMEM271, RPUSD4, PGK1, ZNF345, S1PR3, PPP2R2C, ETAA1, MN1, RHOB, PARP12, COL1A1, MPC2,
SPARC, GATAD2B, AIF1L, NKX3-1, NONO, SUMO2, YBX1, UGDH, FTH1, EIF4A2, CCNK, FNBP1, RBM17, SIK2, CPSF6, RAB7B, MDK, AFMID, MKRN2, NCOA6, CNN3, PLEKHO2, NOL4L, FOXS1, ANXA5,
EDN2, KRT10, PBX3, COMMD2, LOXL1, MED14, RAB33B, CASP7, ATP13A3, NMT2, KIAA0232, SNAPC3, ATP11B, ITGAE, HNRNPR, ANKRD13A, METRNL, MB21D2, ANXA2, PKIB, EGFL7, MAPRE2, RAB8B, CCDC86, CPA4,
LCTL, CEP72, BCAT1, GLIPR2, PPA1, JUP, RNF103-CHMP3, PDXDC1, TUT1, MAGEA3, SNX3, FOLR2, NEK2, ZSCAN25, SMYD2, CXCL16, LANCL1, KTI12, CSDE1, HRCT1, CCDC117, ORMDL3, PCGF3, MBD5, CXCL14,
TMEM65, SOCS1, CDK4, FYN, HDDC2, C9orf40, AAGAB, HOOK3, CDV3, GNL3, SESN3, RSL24D1, ALDH6A1, MTSS2, ZNF875, FITM2, FOXN3, YIPF5, GPBP1, RAB32, ANP32B, GGPS1, IKBIP, ABL2, NACA2,
PFKM, MCUR1, MLLT1, ANKS1A, RIC8B, METAP1, PTMA, HNRNPF, SVBP, IER5, XXYLT1, PCLO, MED8, EME1, AUNIP, RBM18, TBL2, CSTB, GNPNAT1, WDFY1, C2orf42, SAP30L, LRRC37B, ABL1, SMAD6,
SMOX, MAGEA12, MAGEA11, NIPSNAP2, PPP4R3A, SOX4, SNRPC, PSTPIP2, ZNF529, ZNF121, ADGRG1, VKORC1L1, HIC2, ITPRID2, ZNF644, JPT1, HTATSF1, MAGEA4, ADH5, NDUFAB1, OSGIN2, SNX19, LARP4, SPTLC1, AJUBA,
TUBGCP5, PDLIM1, CYB561, USP42, POLR2K, ARRDC3, FOXF2, ARL6IP1, DPF1, CWC25, ENOPH1, TRIM16, PSPC1, ADIPOR1, TCP11L1, SERGEF, FUNDC2, STRIP1, PPP4R3B, GLCE, NPIPB5, CRABP2, KRT34, KIAA0513, ARLN,
DNAJB1, RWDD4, CACNA1H, SDHD, MAGEF1, ZNF263, EPB41L5, CHSY1, XTBD1, STAU1, MPP7, TRIM6-TRIM34, MAGEA6, TARDBP, DPH3, PRKCA, CLIC1, COMMD6, WARS2, KLHL4, YWHAE, UBA2, CDC42, RHOQ, DDX42,
SLC25A32, CEBPG, CASP6, ATP8B2, FBXO17, CDKN2D, HNRNPAB, MUS81, RRS1, MCAM, KRT80, XPC, ZCWPW1, ZNF146, RASA3, MSANTD3, SUSD6, CLCC1, SMAD4, AP3B1, ST13, BMP2K, EIF4H, GNB1, FZD4,
CYCS, MTOR, DCTN4
